Set: GSE135445 AtrialFib Hs EpicardialAdipose
Species: Homo sapiens
Database: Enrichr library Diabetes Perturbations GEO 2022
Study: GSE135445
Set type: genes differentially expressed in disease samples or models against controls
Resource: https://appyters.maayanlab.cloud/#/Gene_Expression_T2D_Signatures

Up-regulated or higher (184):
ABCC8, ACTA1, ACTC1, ADAMTSL1, ADCY8, ALX1, AMIGO3, ANKRD1, ARPP21, ART1, ASB10, ASPNAT, ASTL, BMP7, BOC, BRINP3, C1QA, C1QB, C1QC, C1QTNF3, C2CD4C, CALML3, CAPN6, CCL23, CCL3,
CD83, CELA2B, CETP, CKM, COL1A1, COL2A1, COL8A2, CPSF4L, CRABP2, CRHBP, CRHR1, CSRP3, CXCL14, CXCL9, CXCR5, DACT2, DEFB1, DHRS7C, DLK1, DLX3, DMRT2, DMRT3, DNM1, EN1, EVX1,
FAM20A, FAM43B, FBN3, FFAR3, FGF16, FIBCD1, FNDC11, FOXI1, FOXN4, FTCD, FXYD4, GAL, GALNT16, GDF10, GOLGA8H, GSC, GSTM1, HAPLN4, HGFAC, HMX1, HMX3, HOXA1, HOXA2, HOXA3, HOXA4,
HOXA5, HOXA6, HOXA7, HOXB5, HOXB6, HOXC4, HOXC5, HOXC6, HOXC8, HOXC9, HSD3B2, HTR6, IL13, IL19, INSRR, IRX1, KCNA6, KCNB2, KCND2, KDM5D, KIFC1, KLF14, LARGE2, LMX1A, LRP1B,
MAB21L1, MAGEL2, MARCO, MATN4, MEF2B, MFAP5, MISP, MMEL1, MSTN, MTFR2, MUC4, MYH6, MYH7, MYL3, NCR3, NPM2, NPY1R, NPY5R, NRAP, NTRK1, PAX9, PGA4, PI16, PITX2, PKMYT1,
PKP3, PLAU, PLEKHG4, PLXNB3, PPP1R1B, PPP1R3A, PRKCG, PROKR1, PRRX2, PRSS36, PTHLH, PTPRH, RASD1, RHO, RORB, RPL36A-HNRNPH2, RPS4Y1, RTP3, SBK2, SCN4A, SFRP2, SHANK2, SHISA8, SIGLEC1, SIX1,
SIX6, SLC25A47, SLC27A2, SMYD1, SP5, SPATA32, SPRR2F, SPSB4, SPX, ST14, TBL1Y, TMEM255A, TNNC1, TNNI3, TNNT2, TNNT3, TP73, TREM2, TRIL, TRPM5, TRPV4, TTLL10, TULP2, UBE2C, UBL4B,
UTY, VSIG4, WNT10B, WNT11, WNT2, WNT8B, WSCD2, XIRP2, ZFY
